Organism: Homo sapiens
Source: Harmonizome dataset LINCS L1000 CMAP Signatures of Differentially Expressed Genes for Small Molecules
Set type: small molecule perturbation
Association: gene-small molecule associations by differential expression of gene following small molecule perturbation
Measurement: gene expression by L1000 assay

Increased expression (69):
1060P11.3 ADM ARID4B ASNS ATF3 BAG3 BAMBI BIN1 C1QA C1QB CALCOCO2 CASP7 CD163 CD55 CDKN1A CDKN1B CHAC1 CHORDC1 COL11A1 COMP CYP1A1 DAB2 DDIT3 DDIT4 DEFA5
DNAJB1 DNAJB2 DNAJB4 DUSP1 DUSP4 EPHB2 GDF15 H1-0 HBD HERPUD1 HMOX1 HSPA1A HSPA6 HSPB1 HSPH1 IFITM1 IRS2 JMJD6 KLF4 LIMCH1 MAFB ME1 MERTK MMP12 MMP3
MTUS1 NFIL3 NR3C1 NRIP1 PDK4 PLA2G2A PLAAT3 PMEPA1 PPBP REG1A RHOB SLC7A11 STC2 TARS1 TBC1D4 TCIM TGFBI TGFBR2 TSC22D3

Decreased expression (52):
- AGT (angiotensinogen)
- AKAP1 (A-kinase anchoring protein 1)
- ANOS1 (anosmin 1)
- BEX1 (brain expressed X-linked 1)
- CAMP (cathelicidin antimicrobial peptide)
- CCL2 (C-C motif chemokine ligand 2)
- CCNE2 (cyclin E2)
- CDC20 (cell division cycle 20)
- CES1 (carboxylesterase 1)
- CHGB (chromogranin B)
- COL4A5 (collagen type IV alpha 5 chain)
- CPNE3 (copine 3)
- CX3CL1 (C-X3-C motif chemokine ligand 1)
- DDX3Y (DEAD-box helicase 3 Y-linked)
- EIF5 (eukaryotic translation initiation factor 5)
- GABRP (gamma-aminobutyric acid type A receptor subunit pi)
- GATM (glycine amidinotransferase)
- GUCY1A1 (guanylate cyclase 1 soluble subunit alpha 1)
- H4C3 (H4 clustered histone 3)
- HEY1 (hes related family bHLH transcription factor with YRPW motif 1)
- HOXB2 (homeobox B2)
- ID4 (inhibitor of DNA binding 4)
- INA (internexin neuronal intermediate filament protein alpha)
- KCNS3 (potassium voltage-gated channel modifier subfamily S member 3)
- KRT5 (keratin 5)
- LAMP5 (lysosome associated membrane protein 5)
- LRRC17 (leucine rich repeat containing 17)
- LYZ (lysozyme)
- MATN2 (matrilin 2)
- MEIS1 (Meis homeobox 1)
- MLPH (melanophilin)
- MSMB (microseminoprotein beta)
- MYBL1 (MYB proto-oncogene like 1)
- NFKBIA (NFKB inhibitor alpha)
- ORM1 (orosomucoid 1)
- PDXK (pyridoxal kinase)
- PEG10 (paternally expressed 10)
- PEG3 (paternally expressed 3)
- PODXL (podocalyxin like)
- PROM1 (prominin 1)
- PTGIS (prostaglandin I2 synthase)
- RGS4 (regulator of G protein signaling 4)
- SCG2 (secretogranin II)
- SFRP1 (secreted frizzled related protein 1)
- SNAP25 (synaptosome associated protein 25)
- SORL1 (sortilin related receptor 1)
- SRPX (sushi repeat containing protein X-linked)
- TACSTD2 (tumor associated calcium signal transducer 2)
- TAX1BP3 (Tax1 binding protein 3)
- TMEM158 (transmembrane protein 158)
- TUBA1A (tubulin alpha 1a)
- VSNL1 (visinin like 1)

Set: BRD-A24396574_celastrol_SKBR3_3_h_1.11_um
